# Brivudine_NCI-H460

Organism: Homo sapiens
Source: Harmonizome dataset Tahoe Therapeutics Tahoe 100M Perturbation Atlas
Set type: drug perturbation
Association: gene-drug perturbation associations by differential expression of gene following drug perturbation
Measurement: gene expression by RNA-seq

Brivudine perturbation in NCI-H460 cell line (Tahoe Therapeutics)

Increased expression (100):
HSP90AA1, HSP90B1, DYNC1H1, HSP90AB1, PSD3, EEF1A1, ASPH, DST, ENO1, MYOF, SPTBN1, EEF2, LDHA, ZSWIM6, CD55, HSPD1, GBE1, AKAP13, EXT1, SPOCK1, RPL3, UBC, TPM3, AGTPBP1, APLP2,
PRKN, CANX, EZR, GRAMD1B, PDLIM5, HSPA8, DNAJC5, KYNU, SFTPA2, ADARB2, PM20D1, RAD51B, RPL4, TXNRD1, LAMC1, DNER, RPS4X, DOCK4, SH3KBP1, PLEKHA5, PKM, ATP2B1, FMNL2, NPM1, EIF3A,
HNRNPA2B1, PTEN, RPL26, CALR, ANXA1, HERC4, SLC38A2, TNFAIP3, MCTP1, FNIP1, MT2A, RABGAP1L, PDE10A, EEF1G, RPS3, SMAD2, PPP1R15A, SLC2A3, ESYT2, GALNT2, SET, SMOC1, SQSTM1, RACK1, MYH9,
LSAMP, CTIF, PDIA4, ANKRD1, COL8A1, TGFBR1, SAMD4A, CADM2, BNIP3, AHNAK, RPL14, PRKDC, EPB41L3, POTEF, NRXN3, SPTAN1, SLC39A8, CDC42BPA, HNRNPA1, RPS27, ITGA6, NHS, TANC2, IQGAP1, LRBA

Decreased expression (100):
GAPDH TMSB10 PTMA NAMPT RPL35A TFPI2 ADAMTS6 HLA-B CYP1B1 HSPA5 EIF1 GNAS PLCB1 RASSF8 RBMS3 ZC3HAV1 VDAC1 FTL PNISR POLR2A DHRSX KPNB1 S100A6 SERPINE2 RBPJ
ELL2 ISG15 TPT1 MDM2 SLC25A37 TRA2A TGFBI IGFBP3 RPS28 RPL36 WSB1 OGA TENT5A TAF1D NT5C2 USP3 CCL5 RBM39 ERO1A PUM2 VIM WDR43 WARS1 STEAP1B SLC25A5
NPEPPS RPS21 CTNND2 NDRG1 PRSS23 RPS19 STC1 TIMP1 FN1 COL4A5 B4GALT5 SCN3A HNRNPH1 QPCT WDR45B NOP58 ASH1L UBE2D2 TSC22D2 ZMYND8 DDX3Y UBE2D3 RTN4 DDX60 RAB31
PRKRIP1 FAM193A HIF1A NUP58 EFNA5 BMERB1 PDPK1 RNF149 SREK1 UQCRB ZNF207 TRPC4AP UBE2B DLGAP1 NUCKS1 TFPI IFITM3 PIK3C2A FKBP10 IL6 MTHFD1L SOX4 LUC7L3 SOX6 MARCHF6
